HIF1A KO MOUSE GSE35111 CREEDSID GENE 1406
Mus musculus, Enrichr library TF Perturbations Followed by Expression

Study: GSE35111
Set type: genes differentially expressed after knockdown, knockout, mutation or overexpression of the named gene
Resource: http://www.ncbi.nlm.nih.gov/geo/

Up-regulated or higher (147):
- Abcb4 (ATP-binding cassette, sub-family B member 4)
- Abcg4 (ATP binding cassette subfamily G member 4)
- Acot2 (acyl-CoA thioesterase 2)
- Acss1 (acyl-CoA synthetase short-chain family member 1)
- Adat2 (adenosine deaminase, tRNA-specific 2)
- Adcy6 (adenylate cyclase 6)
- Add2 (adducin 2)
- Ahsp (alpha hemoglobin stabilizing protein)
- Alad (aminolevulinate, delta-, dehydratase)
- Aldh1a1 (aldehyde dehydrogenase family 1, subfamily A1)
- Ank1 (ankyrin 1, erythroid)
- Aqp1 (aquaporin 1)
- Arhgdig (Rho GDP dissociation inhibitor gamma)
- Asns (asparagine synthetase)
- Atp1b2 (ATPase, Na+/K+ transporting, beta 2 polypeptide)
- Atp5mc1 (ATP synthase membrane subunit c locus 1)
- Atp7b (ATPase, copper transporting, beta polypeptide)
- Bcl11a (BCL11 transcription factor A)
- Bex4 (brain expressed X-linked 4)
- Blvrb (biliverdin reductase B)
- C2cd4b (C2 calcium-dependent domain containing 4B)
- Camsap2 (calmodulin regulated spectrin-associated protein family, member 2)
- Cda (cytidine deaminase)
- Cecr2 (CECR2, histone acetyl-lysine reader)
- Cited4 (Cbp/p300-interacting transactivator, with Glu/Asp-rich carboxy-terminal domain, 4)
- Clca1 (chloride channel accessory 1)
- Clcn2 (chloride channel, voltage-sensitive 2)
- Clybl (citrate lyase beta like)
- Cox6b2 (cytochrome c oxidase subunit 6B2)
- Cpox (coproporphyrinogen oxidase)
- Cpt1c (carnitine palmitoyltransferase 1c)
- Creg1 (cellular repressor of E1A-stimulated genes 1)
- Crip2 (cysteine rich protein 2)
- Crnde (colorectal neoplasia differentially expressed, non-protein coding)
- Ctse (cathepsin E)
- Cxcl10 (C-X-C motif chemokine ligand 10)
- Cyb5r3 (cytochrome b5 reductase 3)
- Cyth3 (cytohesin 3)
- Dcaf12l1 (DDB1 and CUL4 associated factor 12-like 1)
- Dcbld2 (discoidin, CUB and LCCL domain containing 2)
- Dhrs11 (dehydrogenase/reductase 11)
- Dync2i2 (dynein 2 intermediate chain 2)
- Eif2b3 (eukaryotic translation initiation factor 2B, subunit 3)
- Eogt (EGF domain specific O-linked N-acetylglucosamine transferase)
- Epdr1 (ependymin related 1)
- Epor (erythropoietin receptor)
- Ermap (erythroblast membrane-associated protein)
- Fbxw5 (F-box and WD-40 domain protein 5)
- Fech (ferrochelatase)
- Fgfbp3 (fibroblast growth factor binding protein 3)
- Gclc (glutamate-cysteine ligase, catalytic subunit)
- Gfi1b (growth factor independent 1B)
- Ggact (gamma-glutamylamine cyclotransferase)
- Gp5 (glycoprotein 5 platelet)
- Gpr50 (G-protein-coupled receptor 50)
- Grin2a (glutamate receptor, ionotropic, NMDA2A (epsilon 1))
- Hebp1 (heme binding protein 1)
- Hpn (hepsin)
- Hsd17b6 (hydroxysteroid (17-beta) dehydrogenase 6)
- Ifnb1 (interferon beta 1, fibroblast)
- Ifrd2 (interferon-related developmental regulator 2)
- Igfbpl1 (insulin-like growth factor binding protein-like 1)
- Ist1 (IST1 factor associated with ESCRT-III)
- Kel (Kell metallo-endopeptidase)
- Klb (klotho beta)
- Krtap10-10 (keratin associated protein 10-10)
- Krtap5-3 (keratin associated protein 5-3)
- Lix1 (limb and CNS expressed 1)
- Lrrc15 (leucine rich repeat containing 15)
- Mettl1 (methyltransferase 1, tRNA methylguanosine)
- Mfsd2b (MFSD2 lysolipid transporter B, sphingolipid)
- Mir149 (microRNA 149)
- Mir224 (microRNA 224)
- Mir369 (microRNA 369)
- Mmp14 (matrix metallopeptidase 14 (membrane-inserted))
- Mmp2 (matrix metallopeptidase 2)
- Mrpl52 (mitochondrial ribosomal protein L52)
- MT2A
- Muc13 (mucin 13, epithelial transmembrane)
- Mylk3 (myosin light chain kinase 3)
- Nefh (neurofilament, heavy polypeptide)
- Nfia (nuclear factor I/A)
- Nr1i3 (nuclear receptor subfamily 1, group I, member 3)
- NR1I4
- Nsun3 (NOL1/NOP2/Sun domain family member 3)
- Ntmt1 (N-terminal Xaa-Pro-Lys N-methyltransferase 1)
- Nxpe2 (neurexophilin and PC-esterase domain family, member 2)
- Nxpe4 (neurexophilin and PC-esterase domain family, member 4)
- Paqr9 (progestin and adipoQ receptor family member IX)
- Pdia2 (protein disulfide isomerase associated 2)
- Per1 (period circadian clock 1)
- Pf4 (platelet factor 4)
- Phlda2 (pleckstrin homology like domain, family A, member 2)
- Pklr (pyruvate kinase liver and red blood cell)
- Pla2g4c (phospholipase A2, group IVC (cytosolic, calcium-independent))
- Plek2 (pleckstrin 2)
- Polr2k (polymerase (RNA) II (DNA directed) polypeptide K)
- Prps1 (phosphoribosyl pyrophosphate synthetase 1)
- Prxl2a (peroxiredoxin like 2A)
- Rab4a (RAB4A, member RAS oncogene family)
- Rad9b (RAD9 checkpoint clamp component B)
- Reep6 (receptor accessory protein 6)
- Rhag (Rh associated glycoprotein)
- Rhd (Rh blood group, D antigen)
- Rmrp (RNA component of mitochondrial RNAase P)
- Samd14 (sterile alpha motif domain containing 14)
- Septin8 (septin 8)
- Slamf1 (signaling lymphocytic activation molecule family member 1)
- Slc14a1 (solute carrier family 14 (urea transporter), member 1)
- Slc25a21 (solute carrier family 25 (mitochondrial oxodicarboxylate carrier), member 21)
- Slc38a5 (solute carrier family 38, member 5)
- Slc43a1 (solute carrier family 43, member 1)
- Snora23 (small nucleolar RNA, H/ACA box 23)
- Snora24 (small nucleolar RNA, H/ACA box 24)
- Snora52 (small nucleolar RNA, H/ACA box 52)
- Snora61 (small nucleolar RNA, H/ACA box 61)
- Snora73a (small nucleolar RNA, H/ACA box 73a)
- Snora74a (small nucleolar RNA, H/ACA box 74A)
- Snora7a (small nucleolar RNA, H/ACA box 7A)
- Snord118 (small nucleolar RNA, C/D box 118)
- Snord35a (small nucleolar RNA, C/D box 35A)
- Snord49a (small nucleolar RNA, C/D box 49A)
- Snord49b (small nucleolar RNA, C/D box 49B)
- Snord53 (small nucleolar RNA, C/D box 53)
- Snord57 (small nucleolar RNA, C/D box 57)
- Spam1 (sperm adhesion molecule 1)
- Sphk1 (sphingosine kinase 1)
- Sppl2b (signal peptide peptidase like 2B)
- Spta1 (spectrin alpha, erythrocytic 1)
- Sptb (spectrin beta, erythrocytic)
- Tbc1d24 (TBC1 domain family, member 24)
- Tfrc (transferrin receptor)
- Them6 (thioesterase superfamily member 6)
- Tlcd4 (TLC domain containing 4)
- Tmem109 (transmembrane protein 109)
- Tomm5 (translocase of outer mitochondrial membrane 5)
- Trmt61a (tRNA methyltransferase 61A)
- Trnp1 (TMF1-regulated nuclear protein 1)
- Tspan33 (tetraspanin 33)
- Tspo2 (translocator protein 2)
- Urb2 (URB2 ribosome biogenesis 2 homolog (S. cerevisiae))
- Vps33b (vacuolar protein sorting 33B)
- Wdfy1 (WD repeat and FYVE domain containing 1)
- Wdr74 (WD repeat domain 74)
- Xist (inactive X specific transcripts)
- Zfand2a (zinc finger, AN1-type domain 2A)
- Zfpm1 (zinc finger protein, multitype 1)

Down-regulated or lower (323):
Rab31, Pfkl, Ube2h, Emp1, Irf8, Dmtf1, Irf5, Echdc1, Bmx, Txndc16, Aldoc, Slc30a9, Gcsam, Olah, Krcc1, Pld4, Elovl7, Capn2, Cd74, P4ha1, Gimap6, Gpcpd1, Ddx3y, Fut7, Tec,
Pgm2, Anpep, Jchain, Chm, Tlr7, Fgl2, Cd244a, Mpeg1, Ect2l, Myct1, Mospd2, Slc41a2, Tpd52, Gpr174, Hs6st2, Emcn, Tox, Btla, Slc2a1, Il18, Arhgef6, Fmnl2, Taok1, Ptprc, Lat2,
Rnf13, Chmp1b, Ccng2, Fam169b, Gimap4, Pgap1, Ifi211, Kif3a, Egln3, Igll1, Igfbp5, Ptprg, Basp1, Atp7a, Tpsab1, Wdfy4, Tanc2, Igkj1, Mboat2, Slc26a3, Entpd1, Elovl3, Map2k1, Camk2d, Fermt2,
Rasgrp1, Tbc1d4, Slc25a24, Ero1a, Gm2a, Ccn3, S1pr3, Perp, Sumo1, Cdkn1b, Inhba, Ddc, Dntt, Pecam1, Pnpla8, Gpr171, Rasgef1b, Sp140, Serpine1, Maged1, Hmox1, B3gnt5, Bhlhe40, Ifi44, Ak4,
St6gal1, Ica1, Zfp36, Plau, Narf, Mir142, Id2, Mycn, Cped1, Snapc1, Scn7a, Rasgrp3, Hilpda, Egr2, Neb, Cysltr2, Utrn, P2ry10, Pim2, Dleu2, Uty, Cmpk1, Stxbp6, Carmil1, Gpr137b,
Socs2, Ccl4, Calcrl, P2ry6, Prelid2, Kbtbd7, Tpsg1, Cd96, Zfand3, Dach1, Rnf122, Phactr2, Grk5, Gch1, Fgf2, Tlr3, Plbd1, Stap2, Dpp4, Ly86, Satb1, Plod2, Dusp4, Snord58b, Pik3c2a,
Kmo, Septin3, Prkce, Bnip3, Frmd4b, Slamf6, Smurf1, Dnase2b, Bst1, Tmem243, Pcbd1, Itpkb, Wdr44, Neto2, Pdcd1lg2, Zfyve16, Tnfsf9, Hmgn3, Tnfsf14, Lrrc1, Nmb, Cysltr1, Mns1, Tmtc2, Bmpr1a,
Efcab11, Nr4a1, Slc27a1, Mir568, Stat4, Aph1b, Marcks, Clnk, Slc16a3, Irf1, Itgae, Lxn, Gldc, Phlda1, Sdc3, Pde3b, Zdhhc2, Cpne3, Kdm5d, Milr1, Klrk1, Sh3bgrl2, Plekho1, Vill, Cxcl16,
Tcp11l2, Il10ra, Cd36, Gzmb, Cma1, Creb3l1, Muc20, Hormad2, Otulinl, Ebf1, Entpd4, Rras2, Clec2d, Il18r1, Fam20a, Lpxn, Pdk3, Slamf7, Mir19a, Slc9a9, Rapgef5, Ift57, Adgrg7, Zswim6, ERV3-1,
Vpreb3, Casp12, LILRB1, Dnase1l3, Tnfrsf9, Myo9a, Scin, Lef1, Itgax, Sox4, Gnaq, Xcr1, Inpp4b, Lsp1, Ncam2, Scrg1, Adamts6, Cd180, Plxdc2, Thap2, Sema7a, Ifi209, Map4k4, Gpr34, Ddah1,
Cdh17, Kcne3, Gja5, Ckb, Tph1, Rgs1, Ciita, Serpinb10, Kir3dl2, Ccr2, Hpse, Tpsb2, Nrip3, Slc9a7, Magohb, Mitf, Clec9a, Il3, Iqcg, Il7r, Ccnyl1, Arhgap5, Lilrb4a, Sucnr1, H2ac8,
Slc2a3, Antxr2, Ankrd22, Dusp5, Grp, Plscr2, Cdc14a, B3gnt3, Rlf, Maob, H19, Vwa5a, Slc9a6, Ap5m1, Gpr141, Il5, Nostrin, Rab27b, Mctp2, Il13ra1, Ube2w, Krtap16-1, Slc6a4, Ebi3, Gria2,
Crisp1, Erg, Chad, Mmrn1, Nfkbie, Ar, Appl2, Churc1, Flt3, Stk39, Met, Slc24a5, Gimap1, Itpripl2, Il6st, Samd9l, Ccr1, Ptgs2, Zbtb20, Errfi1, Gimap5, Arhgef12, Clec4e
